Gene list: CPC004 VCAP 24H-lupanine perchlorate-10.0
Species: Homo sapiens
Database: Enrichr library LINCS L1000 Chem Pert
Set type: genes differentially expressed after treatment with a drug or compound
Resource: https://clue.io/

Up-regulated or higher (10):
APOC4 ARID4A ARRB2 BRCA2 CD207 CD6 CIB2 CIRBP HCG4 PPIL2

Down-regulated or lower (20):
RREB1 UBR7 DICER1 PSORS1C2 TG POU4F2 HNRNPD INVS NR4A2 PTMA IGHM RPA1 TXNRD1 RBKS IDUA PREPL GABPB1 TBC1D1 CUL9 ASPN
